Organism: Homo sapiens
Source: Harmonizome dataset Tahoe Therapeutics Tahoe 100M Perturbation Atlas
Set type: drug perturbation
Association: gene-drug perturbation associations by differential expression of gene following drug perturbation
Measurement: gene expression by RNA-seq

Increased expression (100):
- MYH9 (myosin heavy chain 9)
- SPARC (secreted protein acidic and cysteine rich)
- HLA-B (major histocompatibility complex, class I, B)
- ADM (adrenomedullin)
- PGK1 (phosphoglycerate kinase 1)
- VEGFA (vascular endothelial growth factor A)
- HLA-A (major histocompatibility complex, class I, A)
- KCNMA1 (potassium calcium-activated channel subfamily M alpha 1)
- EEF1A1 (eukaryotic translation elongation factor 1 alpha 1)
- EEF2 (eukaryotic translation elongation factor 2)
- EIF1 (eukaryotic translation initiation factor 1)
- RPL23 (ribosomal protein L23)
- ATP13A3 (ATPase 13A3)
- GOLGA4 (golgin A4)
- ZMIZ1 (zinc finger MIZ-type containing 1)
- HIVEP2 (HIVEP zinc finger 2)
- RPS6 (ribosomal protein S6)
- SFTPA2 (surfactant protein A2)
- HSP90AB1 (heat shock protein 90 alpha family class B member 1)
- CADM1 (cell adhesion molecule 1)
- SRRM2 (serine/arginine repetitive matrix 2)
- ZFAND3 (zinc finger AN1-type containing 3)
- HNRNPA1 (heterogeneous nuclear ribonucleoprotein A1)
- NPM1 (nucleophosmin 1)
- MSN (moesin)
- RPS3 (ribosomal protein S3)
- BNIP3 (BCL2 interacting protein 3)
- ANKRD11 (ankyrin repeat domain 11)
- OPTN (optineurin)
- RPS12 (ribosomal protein S12)
- P4HB (prolyl 4-hydroxylase subunit beta)
- HELZ (helicase with zinc finger)
- EPS8 (EGFR pathway substrate 8, signaling adaptor)
- FMNL2 (formin like 2)
- ZNF292 (zinc finger protein 292)
- PCBP2 (poly(rC) binding protein 2)
- UGCG (UDP-glucose ceramide glucosyltransferase)
- PDE10A (phosphodiesterase 10A)
- PFKFB3 (6-phosphofructo-2-kinase/fructose-2,6-biphosphatase 3)
- ACTG1 (actin gamma 1)
- GARS1 (glycyl-tRNA synthetase 1)
- OGA (O-GlcNAcase)
- PRRC2C (proline rich coiled-coil 2C)
- SLC2A1 (solute carrier family 2 member 1)
- FHIP1A (FHF complex subunit HOOK interacting protein 1A)
- NONO (non-POU domain containing octamer binding)
- AKT3 (AKT serine/threonine kinase 3)
- SPTBN1 (spectrin beta, non-erythrocytic 1)
- WDFY1 (WD repeat and FYVE domain containing 1)
- CALR (calreticulin)
- EPB41L2 (erythrocyte membrane protein band 4.1 like 2)
- IGFN1 (immunoglobulin like and fibronectin type III domain containing 1)
- NAV2 (neuron navigator 2)
- KDM6A (lysine demethylase 6A)
- USP9X (ubiquitin specific peptidase 9 X-linked)
- MATR3 (matrin 3)
- LRRFIP1 (LRR binding FLII interacting protein 1)
- RPL37A (ribosomal protein L37a)
- PTPRJ (protein tyrosine phosphatase receptor type J)
- SMG1 (SMG1 nonsense mediated mRNA decay associated PI3K related kinase)
- SERPINE1 (serpin family E member 1)
- SCD (stearoyl-CoA desaturase)
- TMSB4X (thymosin beta 4 X-linked)
- CDK19 (cyclin dependent kinase 19)
- PICALM (phosphatidylinositol binding clathrin assembly protein)
- STC2 (stanniocalcin 2)
- POTEF (POTE ankyrin domain family member F)
- RBCK1 (RANBP2-type and C3HC4-type zinc finger containing 1)
- RBPJ (recombination signal binding protein for immunoglobulin kappa J region)
- RPL11 (ribosomal protein L11)
- BRD2 (bromodomain containing 2)
- P4HA1 (prolyl 4-hydroxylase subunit alpha 1)
- CCBE1 (collagen and calcium binding EGF domains 1)
- PPP1R15A (protein phosphatase 1 regulatory subunit 15A)
- RND3 (Rho family GTPase 3)
- CDH13 (cadherin 13)
- WAC (WW domain containing adaptor with coiled-coil)
- ERO1A (endoplasmic reticulum oxidoreductase 1 alpha)
- RPL7A (ribosomal protein L7a)
- NEDD4L (NEDD4 like E3 ubiquitin protein ligase)
- PABPC1 (poly(A) binding protein cytoplasmic 1)
- EIF4B (eukaryotic translation initiation factor 4B)
- UBA6 (ubiquitin like modifier activating enzyme 6)
- PLIN2 (perilipin 2)
- SNX9 (sorting nexin 9)
- SHB (SH2 domain containing adaptor protein B)
- AFF3 (ALF transcription elongation factor 3)
- NT5C2 (5'-nucleotidase, cytosolic II)
- FYN (FYN proto-oncogene, Src family tyrosine kinase)
- HSPA8 (heat shock protein family A (Hsp70) member 8)
- BCLAF1 (BCL2 associated transcription factor 1)
- CYLD (CYLD lysine 63 deubiquitinase)
- NAP1L1 (nucleosome assembly protein 1 like 1)
- TSC22D2 (TSC22 domain family member 2)
- B2M (beta-2-microglobulin)
- INSIG1 (insulin induced gene 1)
- APLP2 (amyloid beta precursor like protein 2)
- ESYT2 (extended synaptotagmin 2)
- SETD5 (SET domain containing 5)
- ABTB2 (ankyrin repeat and BTB domain containing 2)

Decreased expression (100):
DCBLD2, GAPDH, VCL, CD44, MARCKS, BICC1, IQCJ-SCHIP1, FRMD4A, IFIT3, PARP14, STAT1, SOD2, IFI16, IER3, PNRC1, NABP1, GLIS3, ITGB1, EXT1, OSMR, TFPI, HIF1A, KLF6, VIM, RIGI,
MKI67, RRBP1, NAMPT, RTN4, ITGA2, IFI6, SP100, ABL2, MX1, NAV1, RNF213, ARL6IP1, GPC6, ZMYND8, PITPNC1, ABCA1, HSPA5, EIF2AK2, HMGA2, TNS3, THBS1, RAD51B, FAM20C, IRF2BP2, EHBP1,
OAS2, SAMD9, HDAC9, ZNFX1, NT5E, SLC38A2, ARHGAP5, SYAP1, RPS24, ANKRD1, STK17A, MX2, THBS2, ADNP, IFIH1, MT2A, IFITM1, XAF1, CDCP1, CLIC4, AHNAK, NPC1, EGR1, CALM2, PLOD2,
COL1A1, PPFIBP1, KPNA4, VDAC1, AKAP12, GNAS, NFE2L2, NIPBL, SDC4, IFIT2, PHLDB2, LOX, DDX60L, KLHL5, GLIPR1, FBXO11, FRMD5, DIAPH2, BCAS3, PSD3, PLSCR1, BCAR3, CSNK1A1, ETV6, STC1

Gene list: Irinotecan (hydrochloride)_SNU-423
Irinotecan (hydrochloride) perturbation in SNU-423 cell line (Tahoe Therapeutics)
